Gene list: CPC018 MCF7 6H-puromycin hydrochloride-10.0
Species: Homo sapiens
Database: Enrichr library LINCS L1000 Chem Pert
Set type: genes differentially expressed after treatment with a drug or compound
Resource: https://clue.io/

Up-regulated or higher (109):
- STX1A (syntaxin 1A)
- RFC2 (replication factor C subunit 2)
- LMO4 (LIM domain only 4)
- ITGB2 (integrin subunit beta 2)
- BTF3P11 (basic transcription factor 3 pseudogene 11)
- ARF3 (ARF GTPase 3)
- FBXL12 (F-box and leucine rich repeat protein 12)
- DNAH9 (dynein axonemal heavy chain 9)
- CPD (carboxypeptidase D)
- C5 (complement C5)
- MELK (maternal embryonic leucine zipper kinase)
- COX16 (cytochrome c oxidase assembly factor COX16)
- HSP90B1 (heat shock protein 90 beta family member 1)
- MTHFD2 (methylenetetrahydrofolate dehydrogenase (NADP+ dependent) 2, methenyltetrahydrofolate cyclohydrolase)
- CLIP1 (CAP-Gly domain containing linker protein 1)
- CARMIL1 (capping protein regulator and myosin 1 linker 1)
- HOMER2 (homer scaffold protein 2)
- CDC20 (cell division cycle 20)
- C3AR1 (complement C3a receptor 1)
- BTD (biotinidase)
- ACD (ACD shelterin complex subunit and telomerase recruitment factor)
- ARID4A (AT-rich interaction domain 4A)
- GRIK1 (glutamate ionotropic receptor kainate type subunit 1)
- ANKRD10 (ankyrin repeat domain 10)
- TLCD3A (TLC domain containing 3A)
- XPNPEP1 (X-prolyl aminopeptidase 1)
- SMNDC1 (survival motor neuron domain containing 1)
- EIF4B (eukaryotic translation initiation factor 4B)
- CRCP (CGRP receptor component)
- DHRS7 (dehydrogenase/reductase 7)
- COL2A1 (collagen type II alpha 1 chain)
- DBH (dopamine beta-hydroxylase)
- CCL25 (C-C motif chemokine ligand 25)
- VWA7 (von Willebrand factor A domain containing 7)
- AMDHD2 (amidohydrolase domain containing 2)
- HNF4G (hepatocyte nuclear factor 4 gamma)
- C3 (complement C3)
- H2BC21 (H2B clustered histone 21)
- AAK1 (AP2 associated kinase 1)
- TAF4 (TATA-box binding protein associated factor 4)
- MAIP1 (matrix AAA peptidase interacting protein 1)
- CALM3 (calmodulin 3)
- GRID2 (glutamate ionotropic receptor delta type subunit 2)
- PLP1 (proteolipid protein 1)
- ADH5 (alcohol dehydrogenase 5 (class III), chi polypeptide)
- ZXDB (zinc finger X-linked duplicated B)
- SORBS3 (sorbin and SH3 domain containing 3)
- ETV2 (ETS variant transcription factor 2)
- C11orf71 (chromosome 11 open reading frame 71)
- ALDH18A1 (aldehyde dehydrogenase 18 family member A1)
- PRCP (prolylcarboxypeptidase)
- ADGRL4 (adhesion G protein-coupled receptor L4)
- PLXNA1 (plexin A1)
- DLEC1 (DLEC1 cilia and flagella associated protein)
- PKP3 (plakophilin 3)
- BSPRY (B-box and SPRY domain containing)
- AP2S1 (adaptor related protein complex 2 subunit sigma 1)
- CD40 (CD40 molecule)
- C2CD5 (C2 calcium dependent domain containing 5)
- FOXC2 (forkhead box C2)
- NOP16 (NOP16 nucleolar protein)
- CCDC59 (coiled-coil domain containing 59)
- CEP76 (centrosomal protein 76)
- GNS (glucosamine (N-acetyl)-6-sulfatase)
- ZXDC (ZXD family zinc finger C)
- KLHL21 (kelch like family member 21)
- BAP1 (BRCA1 associated deubiquitinase 1)
- TAOK1 (TAO kinase 1)
- SLC19A4P (solute carrier family 19 member 4, pseudogene)
- CILP (cartilage intermediate layer protein)
- COPZ2 (coat protein complex I subunit zeta 2)
- DICER1 (dicer 1, ribonuclease III)
- PLXDC1 (plexin domain containing 1)
- IGHM (immunoglobulin heavy constant mu)
- DNTTIP2 (deoxynucleotidyltransferase terminal interacting protein 2)
- C6orf62 (chromosome 6 open reading frame 62)
- ANXA4 (annexin A4)
- SYK (spleen associated tyrosine kinase)
- STIMATE (STIM activating enhancer)
- ZWINT (ZW10 interacting kinetochore protein)
- ATN1 (atrophin 1)
- HSPH1 (heat shock protein family H (Hsp110) member 1)
- SLC25A13 (solute carrier family 25 member 13)
- ESR1 (estrogen receptor 1)
- ENTREP3 (endosomal transmembrane epsin interactor 3)
- GLRA3 (glycine receptor alpha 3)
- TRIM13 (tripartite motif containing 13)
- JPT2 (Jupiter microtubule associated homolog 2)
- CDH3 (cadherin 3)
- TAFAZZIN (tafazzin, phospholipid-lysophospholipid transacylase)
- ZNF586 (zinc finger protein 586)
- SLC27A3 (solute carrier family 27 member 3)
- ARID5B (AT-rich interaction domain 5B)
- CALU (calumenin)
- EPOR (erythropoietin receptor)
- UBE2C (ubiquitin conjugating enzyme E2 C)
- REG1CP (regenerating family member 1 gamma, pseudogene)
- CACNG5 (calcium voltage-gated channel auxiliary subunit gamma 5)
- ASRGL1 (asparaginase and isoaspartyl peptidase 1)
- MBNL1 (muscleblind like splicing regulator 1)
- ZNF821 (zinc finger protein 821)
- UBQLN2 (ubiquilin 2)
- HEMK1 (HemK methyltransferase 1, mitochondrial release factors N(5)-glutamine)
- FLAD1 (flavin adenine dinucleotide synthetase 1)
- CACNG4 (calcium voltage-gated channel auxiliary subunit gamma 4)
- CYLD (CYLD lysine 63 deubiquitinase)
- ELAC2 (elaC ribonuclease Z 2)
- MVB12B (multivesicular body subunit 12B)
- KXD1 (KxDL motif containing 1)

Down-regulated or lower (51):
- ACSBG1 (acyl-CoA synthetase bubblegum family member 1)
- AGGF1 (angiogenic factor with G-patch and FHA domains 1)
- AKIRIN2-AS1
- AKTIP (AKT interacting protein)
- ALDH9A1 (aldehyde dehydrogenase 9 family member A1)
- ALDOA (aldolase, fructose-bisphosphate A)
- ANAPC5 (anaphase promoting complex subunit 5)
- ANKRD12 (ankyrin repeat domain 12)
- APMAP (adipocyte plasma membrane associated protein)
- ASAP3 (ArfGAP with SH3 domain, ankyrin repeat and PH domain 3)
- ASGR1 (asialoglycoprotein receptor 1)
- ATP2A3 (ATPase sarcoplasmic/endoplasmic reticulum Ca2+ transporting 3)
- ATP8B2 (ATPase phospholipid transporting 8B2)
- BABAM2 (BRISC and BRCA1 A complex member 2)
- BNC2 (basonuclin zinc finger protein 2)
- CASK (calcium/calmodulin dependent serine protein kinase)
- CASKIN2 (CASK interacting protein 2)
- CASP10 (caspase 10)
- CASP3 (caspase 3)
- CD40 (CD40 molecule)
- CDC34 (cell division cycle 34, ubiquitin conjugating enzyme)
- CEP164 (centrosomal protein 164)
- CEP97 (centrosomal protein 97)
- CGREF1 (cell growth regulator with EF-hand domain 1)
- CLEC1B (C-type lectin domain family 1 member B)
- CLINT1 (clathrin interactor 1)
- COCH (cochlin)
- COPB2 (coat protein complex I subunit beta 2)
- CUL3 (cullin 3)
- DOK4 (docking protein 4)
- EFNA4 (ephrin A4)
- ETHE1 (ETHE1 persulfide dioxygenase)
- FOXG1 (forkhead box G1)
- GAL (galanin and GMAP prepropeptide)
- HCN2 (hyperpolarization activated cyclic nucleotide gated potassium and sodium channel 2)
- HEBP1 (heme binding protein 1)
- HLA-DRA (major histocompatibility complex, class II, DR alpha)
- HLF (HLF transcription factor, PAR bZIP family member)
- HLTF (helicase like transcription factor)
- NOSIP (nitric oxide synthase interacting protein)
- P2RY2 (purinergic receptor P2Y2)
- PLA2G4A (phospholipase A2 group IVA)
- POP4 (POP4 ribonuclease P/MRP subunit)
- PPP1R17 (protein phosphatase 1 regulatory subunit 17)
- PRUNE1 (prune exopolyphosphatase 1)
- RETREG2 (reticulophagy regulator family member 2)
- SUGCT (succinyl-CoA:glutarate-CoA transferase)
- TMEM230 (transmembrane protein 230)
- TUBB6 (tubulin beta 6 class V)
- WHRN (whirlin)
- ZNHIT6 (zinc finger HIT-type containing 6)
